CPC008 MCF7 6H-BRD-K01896723-10.0
Homo sapiens, Enrichr library LINCS L1000 Chem Pert

Set type: genes differentially expressed after treatment with a drug or compound
Resource: https://clue.io/

Up-regulated or higher (67):
ACOX1, NRG1, NR4A3, WWC2, IFNW1, RGS9, NR2F6, KCNA3, TAF1D, IGF2R, TM4SF1, API5, LILRA6, DICER1, BCLAF1, ZNF329, DTX2, ATXN2L, APBA3, ANXA2P2, COPE, MPP3, NOS2, ASAP3, CARMIL1,
CYP1A2, ATP2B1, ITSN1, ADRA1A, MLN, ASB4, ITIH4, HNRNPA3, ADCK2, EID1, DOCK6, ANGEL2, IL16, ADCY9, MMP1, MTCL1, CAPRIN2, COLGALT2, BAHCC1, DPT, CTRB2, DPM2, LOX, ENSA, PTPRF,
CCDC15, EHMT1, PPP1R3A, ITGB4, CLU, F3, CFH, GART, ID4, TP53AIP1, CCL17, IFI44L, ASS1, ALDOA, NR2E3, CLOCK, APOE

Down-regulated or lower (128):
- ABLIM1 (actin binding LIM protein 1)
- ACTN2 (actinin alpha 2)
- ADAM11 (ADAM metallopeptidase domain 11)
- ADAM17 (ADAM metallopeptidase domain 17)
- ADCK2 (aarF domain containing kinase 2)
- ADORA1 (adenosine A1 receptor)
- AGRP (agouti related neuropeptide)
- ALDOC (aldolase, fructose-bisphosphate C)
- AMDHD2 (amidohydrolase domain containing 2)
- ANGPTL2 (angiopoietin like 2)
- ANKRD10 (ankyrin repeat domain 10)
- ANXA5 (annexin A5)
- AOC4P (amine oxidase copper containing 4, pseudogene)
- AQP4 (aquaporin 4)
- ARG2 (arginase 2)
- ARHGAP25 (Rho GTPase activating protein 25)
- ARHGAP32 (Rho GTPase activating protein 32)
- ASMT (acetylserotonin O-methyltransferase)
- ASMTL-AS1 (ASMTL antisense RNA 1)
- ATG12 (autophagy related 12)
- ATG4B (autophagy related 4B cysteine peptidase)
- ATP2A3 (ATPase sarcoplasmic/endoplasmic reticulum Ca2+ transporting 3)
- AUH (AU RNA binding methylglutaconyl-CoA hydratase)
- AURKB (aurora kinase B)
- B3GNT1
- BABAM2 (BRISC and BRCA1 A complex member 2)
- C3 (complement C3)
- C5 (complement C5)
- CAB39 (calcium binding protein 39)
- CACNB1 (calcium voltage-gated channel auxiliary subunit beta 1)
- CALCRL (calcitonin receptor like receptor)
- CALU (calumenin)
- CAMKK2 (calcium/calmodulin dependent protein kinase kinase 2)
- CASP3 (caspase 3)
- CCDC47 (coiled-coil domain containing 47)
- CCN2 (cellular communication network factor 2)
- CCNT2 (cyclin T2)
- CCT8 (chaperonin containing TCP1 subunit 8)
- CD3G (CD3 gamma subunit of T-cell receptor complex)
- CD4 (CD4 molecule)
- CD6 (CD6 molecule)
- CDKN1C (cyclin dependent kinase inhibitor 1C)
- CELF2 (CUGBP Elav-like family member 2)
- CHTOP (chromatin target of PRMT1)
- CLDN11 (claudin 11)
- COPS7A (COP9 signalosome subunit 7A)
- CREBBP (CREB binding lysine acetyltransferase)
- CTF1 (cardiotrophin 1)
- CTRL (chymotrypsin like)
- CYLD (CYLD lysine 63 deubiquitinase)
- CYP27B1 (cytochrome P450 family 27 subfamily B member 1)
- CYP3A43 (cytochrome P450 family 3 subfamily A member 43)
- DAP (death associated protein)
- DDX4 (DEAD-box helicase 4)
- DGKG (diacylglycerol kinase gamma)
- DNAJA3 (DnaJ heat shock protein family (Hsp40) member A3)
- DOK5 (docking protein 5)
- DTYMK (deoxythymidylate kinase)
- DUS1L (dihydrouridine synthase 1 like)
- DYNC1I1 (dynein cytoplasmic 1 intermediate chain 1)
- EDNRB (endothelin receptor type B)
- ESR1 (estrogen receptor 1)
- FAM13A (family with sequence similarity 13 member A)
- FFAR3 (free fatty acid receptor 3)
- FLAD1 (flavin adenine dinucleotide synthetase 1)
- FLNB (filamin B)
- FOXC2 (forkhead box C2)
- FPR3 (formyl peptide receptor 3)
- FTCD (formimidoyltransferase cyclodeaminase)
- FUCA1 (alpha-L-fucosidase 1)
- GADD45A (growth arrest and DNA damage inducible alpha)
- GJB1 (gap junction protein beta 1)
- GNAS (GNAS complex locus)
- GOSR1 (golgi SNAP receptor complex member 1)
- GPX7 (glutathione peroxidase 7)
- GULP1 (GULP PTB domain containing engulfment adaptor 1)
- HFE (homeostatic iron regulator)
- HIF1AN (hypoxia inducible factor 1 subunit alpha inhibitor)
- HLA-B (major histocompatibility complex, class I, B)
- HLA-C (major histocompatibility complex, class I, C)
- HNRNPDL (heterogeneous nuclear ribonucleoprotein D like)
- HROB (homologous recombination factor with OB-fold)
- HS3ST1 (heparan sulfate-glucosamine 3-sulfotransferase 1)
- HSP90AB1 (heat shock protein 90 alpha family class B member 1)
- ICAM3 (intercellular adhesion molecule 3)
- IGHM (immunoglobulin heavy constant mu)
- INHBE (inhibin subunit beta E)
- ITCH (itchy E3 ubiquitin protein ligase)
- JADE2 (jade family PHD finger 2)
- JMJD6 (jumonji domain containing 6, arginine demethylase and lysine hydroxylase)
- KAT6A (lysine acetyltransferase 6A)
- KIF14 (kinesin family member 14)
- KLF9 (KLF transcription factor 9)
- KLHL21 (kelch like family member 21)
- KXD1 (KxDL motif containing 1)
- LPGAT1 (lysophosphatidylglycerol acyltransferase 1)
- MAP2K2 (mitogen-activated protein kinase kinase 2)
- MAP2K5 (mitogen-activated protein kinase kinase 5)
- MNAT1 (MNAT1 component of CDK activating kinase)
- MTMR7 (myotubularin related protein 7)
- NCR3 (natural cytotoxicity triggering receptor 3)
- NNT (nicotinamide nucleotide transhydrogenase)
- NOSIP (nitric oxide synthase interacting protein)
- NUP93 (nucleoporin 93)
- NUSAP1 (nucleolar and spindle associated protein 1)
- OXA1L (OXA1L mitochondrial inner membrane insertase)
- PAXBP1 (PAX3 and PAX7 binding protein 1)
- PCM1 (pericentriolar material 1)
- PHGDH (phosphoglycerate dehydrogenase)
- PSMA7 (proteasome 20S subunit alpha 7)
- RFC2 (replication factor C subunit 2)
- RHOV (ras homolog family member V)
- RXYLT1 (ribitol xylosyltransferase 1)
- SESN1 (sestrin 1)
- SLC19A4P (solute carrier family 19 member 4, pseudogene)
- SLC29A1 (solute carrier family 29 member 1 (Augustine blood group))
- SORBS3 (sorbin and SH3 domain containing 3)
- STAMBP (STAM binding protein)
- STAT3 (signal transducer and activator of transcription 3)
- STAT5B (signal transducer and activator of transcription 5B)
- TFDP1 (transcription factor Dp-1)
- TIMM9 (translocase of inner mitochondrial membrane 9)
- TMCO1 (transmembrane and coiled-coil domains 1)
- TMEM97 (transmembrane protein 97)
- USP14 (ubiquitin specific peptidase 14)
- WASHC5 (WASH complex subunit 5)
- XPNPEP1 (X-prolyl aminopeptidase 1)
- ZNF586 (zinc finger protein 586)
